# HSD3B7

Organism: Homo sapiens
Source: Harmonizome dataset LINCS L1000 CMAP CRISPR Knockout Consensus Signatures
Set type: gene perturbation
Association: gene-gene associations by differential expression of gene A following perturbation of gene B
Measurement: gene expression by L1000 assay

hydroxy-delta-5-steroid dehydrogenase, 3 beta- and steroid delta-isomerase 7. This gene encodes an enzyme which is involved in the initial stages of the synthesis of bile acids from cholesterol and a member of the short-chain dehydrogenase/reductase superfamily. The encoded protein is a membrane-associated endoplasmic reticulum protein which is active against 7-alpha hydrosylated sterol substrates. Mutations in this gene are associated with a congenital bile acid synthesis defect which leads to neonatal cholestasis, a form of progressive liver disease. Multiple transcript variants encoding different isoforms have been found for this gene. [provided by RefSeq, Dec 2008] (NCBI Entrez Gene Database, 80270)

Increased expression (250):
IFI27, ISG20, CXCL8, TUBB2B, IKZF1, RNF167, ASS1, GPM6B, PCDH9, ADM, S100A8, ANXA1, CXCL10, CHD7, GNAS, S100A9, KRT23, CDKN1A, ASAP2, FXYD3, SAT1, IFI44L, IFIT1, RSAD2, MX1,
ERAP2, MMP9, LAMC2, CXCL11, RCAN1, IFIT3, TAP1, ZNF281, CSRP2, TRIM22, PPBP, RELB, NRN1, IFI6, IFIH1, TNFAIP3, DNAJB9, CA12, CXCL13, ATF3, KRT14, OXTR, CDH3, FYB1, STAT1,
GPRC5A, BCL2A1, ERGIC2, SH3YL1, DDX11, CLIC5, MMP12, GREB1, LAMP3, TNFRSF10B, ZIC1, AKT3, ELOVL2, SPOCK2, LEF1, HSPA1A, RARRES1, TNFSF10, ALDH5A1, PLIN2, STOM, GBP1, SELL, FZD3, KANK1,
CEMIP, AK4, LRRN3, PI3, NEBL, HSPH1, RBM34, KLF6, IKBKE, CRABP1, CARMIL1, SNHG32, S100P, SLC6A14, SLC5A6, GBP2, KRT6A, KRT15, NCAM1, LRRFIP1, HSP90AA1, HEY1, DDR2, ZMAT3, RIGI,
IFITM1, TRIM29, MMP10, CAMK2N1, CD53, MSMO1, SATB2, PSMB9, VLDLR, MT1X, ELF1, TOMM20, MYO1B, CCL5, RND3, KYNU, IFI16, ANXA3, TUBB2A, EIF5, TCTA, LBH, GCH1, YPEL5, S100A7,
LXN, LGALS3BP, CELF2, WARS1, MFAP3L, SLC39A8, ZYX, SLC30A1, IL2RG, LRP4, CAPN3, ROBO1, SEC62, FGF1, CDH1, PADI2, TPD52L1, NAB1, XAF1, PRAME, SNCA, SP110, RIPK2, KRT6B, DNAJC6,
ITGA6, ARHGAP15, MT1G, DAAM1, PTHLH, PRNP, ADAT1, LCP1, ZBED2, MYO1C, HSPD1, IRF1, MMP8, HERC6, CD200, LCN2, MKNK2, PTPRZ1, LTF, THBS2, CFB, S100B, CCL20, ARAP2, ERP44,
KLF7, ST6GAL1, H2BC5, CX3CL1, H2AC6, CAST, DEFA4, USP18, SORL1, TDRD7, CCNG1, RBMS1, CXCL1, CRK, MAP1LC3B, PSMA7, PODXL, MARCKS, IFIT5, KRT5, BIRC3, PLPPR4, RUBCNL, INSR, GAP43,
DAXX, CCNA1, TMEFF1, GPR137B, LYRM2, RRAGD, DEFB1, SEMA3B, THBD, HACD1, KRT17, ABAT, TFPI2, OAS2, DST, MEN1, PLAT, NMRK1, BID, WT1, CD27, GGH, MFSD1, IL6R, AZIN1,
DNAJA1, SLC18A1, RTCA, CCNB1IP1, BPHL, XBP1, RNF144A, ADPRM, ACTN1, AREG, FAM171A1, CEP15, UBXN7, UBE2L6, CDH2, P4HA2, MT2A, HSD11B2, HDAC9, FLT3, OAS1, PITX3, ALOX5AP, SERPINA5, PHF11

Decreased expression (248):
BMP4, SPINK1, AKR1C3, RNASE1, IMPA2, ALDH1A1, CDC20, COPS7A, FGFR3, PPP1R3C, NUSAP1, PMP22, TPSAB1, NMU, TMSB15A, HMGB2, BAD, MAP7, DPYSL2, SLC3A1, AKAP8, AGR2, PDGFRA, SCGN, ENPP2,
FST, COL3A1, HOXC6, MB, CYB5A, PDGFD, ALDH1A2, ANXA5, TLR4, ANXA10, PGC, RAMP1, TPI1, REG1A, TPM2, MTCL1, ABCC3, CLU, MYH11, AHR, ENC1, RCAN2, AMDHD2, RXRA, CXCL14,
AURKB, SLC37A4, ELN, NR2F1, KANK2, PMF1, CIT, AKR7A2, SLC29A1, CASP10, NOTCH2NLA, KCTD12, TFF2, PHTF2, HERPUD1, TK1, RAB40B, PLEKHA5, PRR15L, RGS5, GTSE1, CPB1, FXYD2, GUCY1A1, CRYM,
LPCAT1, CD302, SSBP2, FASN, BICC1, PTP4A3, CDCA3, NELL1, VNN1, LEPR, MMP2, ITGBL1, CBX6, SLIT2, TYMS, SUB1, SLC27A3, ZFP36L1, PRC1, DCXR, APOD, NINJ2, RPS4Y1, ZBTB20, POLE2,
MFAP2, NRGN, TSPAN8, RBPMS, REG3A, H2AX, TSPAN12, RPS5, ABCD3, THOC6, MYH2, NNMT, BCAT2, CDH11, C6, PPARG, BIN1, LGALS2, AKR1B1, DAPK1, CRIP1, KRAS, BCL7B, LDOC1, LGALS4,
COLEC12, TM4SF4, DPT, MANSC1, CFH, TSPAN4, P4HB, FOXM1, REG1B, KDELR3, CDKN2C, ANPEP, GSTA1, ADISSP, PON3, TNNI2, ANXA4, ACTG2, MRPL12, NUCB1, DES, C4BPA, COL5A1, SPON2, OGFOD3,
DMBT1, SREBF1, PIAS3, PDLIM3, SPRY1, VTCN1, CAMKK2, MYLK, PLAAT3, HOXB2, NECTIN3, ECI2, TGFB1, VPS72, DPP4, TMPRSS4, KLHDC3, TNNC2, SIRT3, MCM5, CLEC10A, KIF20A, SYNM, SKIC2, PPP1CA,
EEF1A2, ADGRF5, ABCC4, ADSL, FOXF1, CENPM, GALNT10, CHST15, TMPO, PLSCR3, CEBPA, LPCAT3, STK39, FUCA1, AKT1, LGR5, CSK, MAZ, SULT1C2, CD320, RAB20, DDAH1, TMEM165, SUV39H1, PLK1,
GLS, VKORC1, DAB2, NR4A2, CDK2AP1, TXNIP, PAPSS2, TAGLN, SFTPA2, PFKM, CHMP6, FCGRT, KRT18, RXYLT1, ANP32E, COL1A2, POLR2L, KDM5D, MSANTD2, PTPN13, EXT1, P3H2, HIC2, HOPX, JCHAIN,
LIPF, CTBP2, USP13, TTC38, TMC5, MYL1, ASF1B, CDC45, TNNC1, OSR2, GGA1, MYL2, TMEM106C, CD14, DTYMK, RBM3, PLBD1, MAD2L1, TNNT1, BCKDK, TULP3, IGFBP6, GSTA4

Link: https://ncbi.nlm.nih.gov/gene/80270
